Set: BMPR1A
Species: Homo sapiens
Database: Harmonizome dataset LINCS L1000 CMAP CRISPR Knockout Consensus Signatures
Description: bone morphogenetic protein receptor, type IA. The bone morphogenetic protein (BMP) receptors are a family of transmembrane serine/threonine kinases that include the type I receptors BMPR1A and BMPR1B and the type II receptor BMPR2. These receptors are also closely related to the activin receptors, ACVR1 and ACVR2. The ligands of these receptors are members of the TGF-beta superfamily. TGF-betas and activins transduce their signals through the formation of heteromeric complexes with 2 different types of serine (threonine) kinase receptors: type I receptors of about 50-55 kD and type II receptors of about 70-80 kD. Type II receptors bind ligands in the absence of type I receptors, but they require their respective type I receptors for signaling, whereas type I receptors require their respective type II receptors for ligand binding. [provided by RefSeq, Jul 2008] (NCBI Entrez Gene Database, 657)
Link: https://ncbi.nlm.nih.gov/gene/657
Set type: gene perturbation
Association: gene-gene associations by differential expression of gene A following perturbation of gene B
Measurement: gene expression by L1000 assay

Increased expression (249):
LCN2, CXCL8, CA12, SERPINB2, ZNF91, PEG10, HSPB1, S100P, IPO13, LXN, HSPA1A, THBS2, GPRC5A, DDIT3, H2BC12, CHAC1, PERP, NAMPT, COG7, S100A7, PLK2, CEMIP, TCN1, COCH, ITM2A,
CRYAB, H2BC5, CCL20, GADD45A, S100A8, PLAAT3, TMEM45A, NVL, ADM, SFN, RPS27L, PIEZO2, SLPI, RNF167, SLC2A3, TUFT1, FN1, LYN, KRT14, MYO6, CXCL1, PDZK1IP1, ZMAT3, ECM1, CST1,
SOX10, SERPINB1, H2AC6, KRT19, SERPINA3, TIPARP, TFF1, S100A9, SSBP2, ASNS, CXCL2, HS2ST1, CXADR, DSP, CDKN1A, ERBB3, DUSP10, MCM2, DNAJB2, DHDDS, IKBKE, PPP1R15A, ATP6V0E1, INAVA, EGR1,
STC1, SPATA20, IFRD1, ARMCX3, AGR2, S100A11, H1-2, ZC3H12A, HSPB8, SNHG14, FRS2, COL9A3, MBOAT7, MEN1, ABHD4, RND3, CNPY3, GATA6, TFPI2, PHACTR1, KRT10, PYGL, SPATS2L, PLBD1, ABCC3,
HES1, MEIS2, KYNU, SKIC2, JMJD6, DCT, ACTC1, AKIRIN1, CEACAM5, CD55, SLC12A8, G0S2, COL9A2, ANXA1, SCGB2A1, NEU1, SERPINE2, BAZ2B, HSPA6, PRG2, NRCAM, ARMCX6, FUT8, PITX1, HACD1,
HOMER2, CST4, MVP, AKAP9, PLOD2, PRKAR2B, MMP1, DYNLL1, VNN1, ANKRD10, TESC, CITED1, SCGB2A2, MSRB2, MAP7, EFNA5, SLC22A17, RHOBTB3, KRT23, SVIL, KRT16, REG1A, JARID2, ALDH3A2, PHLDA2,
PHLDA1, KLC1, TRIM16, IGSF1, TNFAIP3, ZNF160, LIF, ATF3, ABCC10, CHD7, PRSS8, CTSH, BAMBI, NNAT, TPD52L1, THBS1, AAMDC, JUNB, AKR1C2, ARL6IP5, RAB5IF, GALC, PROM1, ATP8B1, CFB,
MFSD1, RGS4, ENC1, ZNF83, CD37, NID2, PPP1R1A, TRIM29, CHIC2, RHOB, GNAO1, IER5, SLC9A1, TOX, SERPINB5, GSK3B, TTN, P3H2, ANGPTL4, GLRX, USP3, LSM5, DCHS1, UFM1, MYO5A,
HDAC9, TENT5A, MBNL2, POSTN, BEX4, HDDC2, ZMYM2, INSL3, GPSM3, GEM, UQCRH, BTF3P11, RAB3IL1, EPHA2, JUP, DEPTOR, TDG, BABAM2, TSPOAP1, JMJD1C, H2BC9, NDRG1, APOC1, EEIG1, CSTA,
ADCY1, CAPN3, CST2, SEMA3B, RTN2, NSA2, KCNK1, CHI3L2, SLC12A2, AKAP8, CXCL5, STAM, MYH7B, TGFA, ATP5F1E, SKAP2, YRDC, MICAL1, RRAGC, CXCL3, GZMM, ARHGAP32, SYNGR3, ATP2B1

Decreased expression (250):
XPO7, AQP1, NFATC3, CD93, RNASE1, SPARCL1, DNAJA3, FGFR3, PBK, CHN1, GRB7, IGFBP2, ADIRF, FXYD6, GIMAP6, VWF, FOXM1, CLU, FIS1, GOLM1, CCNF, DCXR, SELENOP, LAMP3, GLUL,
ERG, MFHAS1, NCAPD3, RGCC, APLP2, ADO, SPARC, SRSF1, TNS1, FGFR2, MECOM, HBB, GLUD2, COL4A2, HPGD, GIMAP4, CDH5, NTRK2, PIP5K1B, CA2, SIRT3, CADPS2, WT1, FABP4, DHCR24,
HS3ST1, ENPP2, FABP1, MARCHF8, OAS2, C1orf115, RAPGEF5, LRIG1, CAV1, SLC16A1, CCR1, PRDX2, CLIC2, SLC26A3, CYP2B6, MSX1, C7, PDE2A, SORL1, CSGALNACT1, CASP2, ACSL5, IFI44L, UQCRC1, MEX3D,
CTSK, TIMELESS, SLC22A4, SEC14L1, CPOX, HCRT, F13A1, ZDHHC6, DAXX, ID4, TSPAN7, ASF1B, PCK1, HELLS, CLIC5, SORD, MYO1D, CD320, RSAD2, NLGN4X, FASN, SLC6A8, GRAMD1C, MXI1, PTH2R,
MPZL2, CCL8, HMGB3, EPHX2, CASP1, FMO5, NEK2, MTUS1, ABCC4, COPS7A, GANAB, TADA2A, PCSK6, AKAP7, PDE4B, OLFM1, ATG5, TAL1, OGN, ANKS1B, SLC37A4, TMSB15A, CIAO3, TIE1, H1-0,
SHLD2, NDNF, ADH1B, PRIM1, HYOU1, C1QB, BRCA1, NUDT21, FKBP5, GTF2I, TMEM204, DHRS11, CSRP3, MCM5, CSF2RB, CD40, SAP30, NPL, IFI44, IL27RA, FBXO5, RAD51AP1, PRKDC, IMPDH2, TCF21,
BGN, UNG, OIP5, PSMC3, GPD1L, SRC, PSAT1, HADHA, SLC39A14, NEIL3, PQBP1, IGF1, VCAM1, ACSL6, ADH1C, CXCR4, EPAS1, CCR2, ALDH6A1, TERF2, GARS1, NR1H3, CCNA2, CRIP2, SCGB1A1,
LPIN2, HOXC6, RNF187, CENPX, DCTN4, ACKR1, CXCL10, HERC5, EXOC5, ST6GAL1, AADAC, CALHM2, DMTN, RIN2, PLXNB1, MRTFB, CALCRL, HSD17B6, CPB2, EPB42, ACP5, CYRIA, PEX11B, MAFB, NDP,
KIF18A, EIF2AK2, KAZN, SOX17, ASPM, TMPO, CERK, COL1A2, ANPEP, POLE2, CDCA4, TNFSF13B, ESPL1, ASAP1, SLC2A4RG, MARCO, ID1, ACAD8, RFC3, MMP13, MTTP, SLC15A2, TCIM, KIF18B, NT5E,
LYVE1, EMCN, MXRA7, TTK, MT1E, SLC16A5, MCM3, CYP2C9, STAP2, GBA1LP, KIF11, MYBL1, DUT, BIRC5, GIPC2, CAMKK2, PCLO, PRPF19, HSD11B1, ATP6V1B2, OMD, TNFAIP2, IDE, TM6SF1, INPP4A
